# GSE183994_3_v_0_scml2_mouse

Organism: Mus musculus (genes given as human orthologs)
Source: Harmonizome dataset RummaGEO Gene Perturbation Signatures
Set type: gene perturbation
Association: gene-gene perturbation associations by differential expression of genes across RNA-seq samples from NCBI GEO
Measurement: gene expression by RNA-seq

scml2 ko f1 blastocyst rna age weeks day 4 icsi insemination wt backgtound strain b6 blast vs scml2 ko icsi sperm / spermatozoa age 8 12 weeks /generation background strain (RummaGEO, )

Increased expression (1074):
AAMP, ABCB5, ABHD11, ABHD12, ABHD16A, ABHD17A, ABHD4, ACLY, ACRBP, ACRV1, ACSL5, ACTL7A, ACTL7B, ACTL9, ACTRT3, ACYP1, ADAM32, ADAMTSL4-AS2, ADD3, ADGRE5, ADIG, ADIPOR1, AGFG2, AHI1, AIF1,
AK3, AKAP12, AKR1A1, AKR7A2, AKT1, AKT2, AKTIP, ALAD, ALDH1A2, ALDH2, ALDH7A1, ALDOA, ALKBH6, AMFR, ANAPC11, ANKRA2, ANKRD40, ANO1, ANXA1, ANXA5, AP2S1, AP3S1, AP5B1, APOBEC3H, APOD,
APOE, AREL1, ARF5, ARFGAP3, ARHGDIA, ARHGDIB, ARL2, ARL2BP, ARL6IP4, ARL9, ARMH1, ARPC1A, ARPC1B, ARPC5L, ASCC1, ASDURF, ATG4A, ATOX1, ATP1B3, ATP5F1D, ATP5F1E, ATP5MC1, ATP5MF, ATP6AP1, ATP6V0E2,
ATP6V1F, ATP6V1G1, ATP6V1G3, ATRAID, ATXN7L3B, AUP1, AURKAIP1, AZIN2, B2M, B3GAT3, BAG1, BBIP1, BBLN, BCKDHA, BCL11B, BCL2L15, BCL7B, BCL7C, BECN1, BET1L, BLOC1S1, BLVRB, BNIP3L, BOD1, BORCS6,
BORCS7, BPI, BRI3, BSCL2, BSPRY, BTBD2, BTG1, C11orf42, C12orf57, C15orf61, C16orf78, C1orf122, C1orf141, C1orf56, C1QA, C1QB, C1QC, C20orf144, C2orf42, C5orf15, C6orf136, C8G, C8orf74, C8orf88, C8orf90,
CABCOCO1, CABS1, CABYR, CACFD1, CALR3, CAMK2B, CAMK2N1, CAPG, CAPZA3, CARD19, CATSPER2, CATSPERG, CATSPERH, CATSPERZ, CAVIN3, CBX6, CBY3, CC2D1A, CCDC178, CCDC179, CCDC181, CCDC28A, CCDC91, CCER1, CCL27,
CCM2, CCND2, CCND3, CCNG2, CCNI, CCS, CCSAP, CD248, CD47, CD72, CD82, CDC42SE1, CDK16, CDK2AP2, CDK5RAP3, CDKL2, CDS1, CENPX, CEP15, CEP63, CFAP126, CFAP36, CFAP410, CFAP68, CGRRF1,
CH25H, CHCHD6, CHCHD7, CHL1, CHMP1A, CHRAC1, CIAPIN1, CIMAP1C, CIMIP4, CIRBP, CKAP4, CLDN23, CLDN3, CLDN8, CLGN, CLIC1, CLPTM1L, CLU, CNTLN, COMMD6, COMT, COPE, COPS9, CORO2A, COX20,
COX4I1, COX7A2, COX7A2L, COX8C, COXFA4, COXFA4L2, CPNE5, CPQ, CPSF4L, CRABP2, CREBRF, CRELD2, CRIP1, CRIPT, CRISP2, CRLF2, CRYBA4, CRYL1, CSNK1D, CSNK2A2IP, CST11, CTBP1, CTSD, CTSF, CTXN1,
CUEDC1, CUEDC2, CUX1, CWH43, CXCL12, CXorf65, CYB561, CYB5A, CYGB, CYLC1, CYLC2, CYP19A1, CYSTM1, CZIB, DACT3, DAD1, DALRD3, DAND5, DAZAP2, DBP, DCAF11, DCN, DCTN2, DCTN3, DCUN1D4,
DDOST, DDRGK1, DEFB124, DEFB128, DESI1, DGAT2, DHRS1, DMAC2L, DNAAF11, DNAH8, DNAJB1, DNAJB2, DNAJB7, DNAJC10, DNAJC3, DNAJC30, DNAJC4, DNAJC9, DNAL4, DPCD, DPM2, DPM3, DRAP1, DRC2, DRC8,
DTNB, DTNBP1, DTX3, DUSP28, DVL1, DYNC2I1, DYNLL2, DYNLT2, ECH1, EDDM3B, EEF1D, EEF1G, EEF2KMT, EGR2, EIF3F, EIF4H, EMC10, ENSA, ENTR1, ENTREP1, EPPIN, ERGIC1, ERGIC3, ERI3, ERICH2,
ESPN, ETNK2, EVL, EXOC7, EXOSC5, EXTL2, FAAP20, FADS2, FADS3, FAM110A, FAM149A, FAM149B1, FAM162A, FAM174A, FAM229A, FAM234B, FAM24A, FAM76A, FARS2, FASTK, FAU, FBXL14, FBXO36, FBXO4, FBXW5,
FCER1G, FEM1C, FGFR1OP2, FIMP1, FIS1, FKBP1A, FKBP8, FKBPL, FLAD1, FLYWCH1, FLYWCH2, FMO3, FNDC8, FOXK2, FSCB, FTH1, FTL, FXN, FXYD1, FXYD2, FXYD3, G6PD, GABARAP, GALNT10, GAP43,
GAPDH, GAS1, GAS2L1, GATD1, GATM, GCHFR, GCK, GCLM, GDE1, GFUS, GGA1, GGH, GGNBP2, GKAP1, GLB1L2, GLRX5, GLT8D1, GMPPA, GNB2, GNG10, GNG11, GNG5, GNL1, GNMT, GNPTG,
GNS, GOLPH3, GORASP1, GORASP2, GOSR2, GP1BB, GPNMB, GPR180, GPR82, GPS2, GPX1, GPX4, GPX5, GPX6, GUK1, H2AC19, H2AP, H3-3A, HABP4, HACD2, HACD4, HAGH, HAGHL, HBP1, HCFC1R1,
HDAC10, HDAC11, HDAC3, HDGFL3, HDHD3, HES6, HIGD1A, HIGD2A, HIP1R, HM13, HOOK1, HOPX, HOXA4, HOXD8, HPGD, HSBP1, HSD17B8, HSPA1A, HSPA1L, HSPB6, HSPBP1, HYPK, ID1, ID3, ID4,
IDNK, IDO1, IFI27L2, IFI35, IFT20, IFT22, IFT27, IFT52, IFT74, IFTAP, IGFBP4, IGFBP6, IGFBP7, ILF2, ILK, IMMP1L, INMT, INSL6, IP6K1, IQCF3, IRAK1, IRAK1BP1, ISCA1, ISCA2, ISCU,
ISG20, ITM2B, ITM2C, IZUMO3, IZUMO4, JMJD8, JTB, JUND, KCNC4, KCNK1, KCTD13, KGD4, KHDRBS3, KHK, KIAA1191, KIF2B, KIFC3, KLF3, KLHDC3, KLHL25, KRT19, KRTCAP2, KXD1, LAMTOR1, LAMTOR5,
LAPTM4A, LARP1B, LCN12, LCN2, LDHA, LDHAL6B, LDHD, LEKR1, LENG9, LGALS3, LGALS3BP, LIAS, LIAT1, LIMD1, LINC02268, LIPG, LKAAEAR1, LMAN2, LRCH4, LRG1, LRP10, LRRC1, LRRC17, LRRC63, LRRC71,
LRRC8C-DT, LRRC9, LSM1, LSP1, LTAP1, LTBR, LY6G5C, LYPLA2, LYRM9, LZTS2, MACROD1, MAF1, MAGEE1, MAN2C1, MAP2K3, MAP2K5-DT, MAP3K10, MAPK3, MAPKAPK2, MAZ, MBD2, MBD3, MCAT, MCRIP1, MCRS1,
MDH1, MED16, MED22, MED28, MED9, METRNL, METTL23, MFSD11, MGLL, MGP, MGRN1, MICOS10, MICOS13, MID1IP1, MIEN1, MIF4GD, MIGA1, MIMS2, MKNK2, MLEC, MME, MNS1, MORF4L1, MPC1L, MPC2,
MPI, MPND, MPV17L2, MRPL11, MRPL20, MRPL30, MRPL51, MRPL54, MRPS11, MRPS16, MRPS34, MS4A13, MS4A14, MSI2, MSRB1, MTCH1, MTFR1L, MTNAP1, MTURN, MVB12A, MXD4, MXI1, MYDGF, N4BP3, NAA60,
NAA80, NADK2, NAGK, NAGLU, NAPA, NAT9, NAXD, NAXE, NBL1, NCAM1, NCBP2AS2, NDFIP1, NDUFA12, NDUFA2, NDUFA3, NDUFA7, NDUFA8, NDUFAF8, NDUFB1, NDUFB7, NDUFB8, NDUFC1, NDUFS3, NDUFS6, NDUFS8,
NDUFV1, NDUFV2, NEK7, NELFE, NENF, NFIC, NFIX, NFKBIB, NGLY1, NICOL1, NINJ1, NMI, NOP10, NOP53, NPC2, NPHP1, NR2F6, NRGN, NRTN, NSUN4, NT5M, NTAN1, NTMT1, NTPCR, NUCB1,
NUCB2, NUDT16, NUDT16L1, NUDT18, NUDT19, NUDT3, NUDT9, OAZ1, OAZ2, OGFOD2, OGN, ORAI3, ORMDL2, OS9, OST4, OVOL2, PABIR1, PAFAH1B3, PAIP2, PALS2, PAPOLB, PARK7, PAXX, PCIF1, PCOLCE,
PDCL2, PDIA6, PDK2, PDLIM2, PDXDC1, PDZD8, PEBP1, PEF1, PENK, PEX11A, PEX11G, PEX39, PFDN5, PFN2, PFN3, PGAM1, PGAP2, PGBDF, PGLS, PHC2, PHPT1, PIAS1, PIGP, PIGQ, PINK1,
PJA1, PKIG, PKM, PLEKHA3, PLEKHJ1, PLLP, PLPP2, PLPP6, PLSCR3, PLTP, PMFBP1, PNKD, PNMT, PNPLA2, PNRC1, POFUT2, POLD4, POLDIP2, POLE3, POLR2I, POM121L12, POU6F1, PPA2, PPP2R2B, PPP3CA,
PPT1, PRDX2, PRDX5, PRM3, PROM1, PROM2, PSCA, PSENEN, PSMB10, PSMB5, PSMB6, PSMB8, PSMB9, PSME2, PSPH, PTGS1, PTOV1, PTPA, PUF60, PURB, QSOX1, RAB10, RAB11B, RAB1B, RAB22A,
RAB28, RAB3D, RAB4B, RABAC1, RAMP1, RARA, RARRES1, RBL2, RBM3, RBM46, RBX1, RCBTB2, RCN1, RCN3, RDH5, RELA, RETREG2, REX1BD, RFX2, RGS22, RHBDD3, RHOQ, RMND5B, RMP24, RNASE12,
RNASE4, RNASE9, RNASET2, RNF114, RNF139, RNF151, RNF157, RNF166, RNF187, RNF220, RNF38, RNH1, ROMO1, RP9, RPL13, RPL18A, RPL22L1, RPL31, RPL32, RPL36, RPL37A, RPL41, RPL9, RPLP0, RPN2,
RPS14, RPS15, RPS19, RPS25, RPS27A, RPS5, RRAS, RRP1, RSPH6A, RTCA, RXRB, S100A1, S100A10, S100A16, S100A4, S100A6, SAMD10, SAP18, SAR1A, SARAF, SATL1, SCAMP4, SCAND1, SCAPER, SCARA5,
SCLT1, SCP2D1, SDCBP, SDF2L1, SDF4, SDHAF1, SDHAF4, SDHD, SDR39U1, SEC61G, SELENOK, SELENOP, SELENOS, SELENOW, SERF1B, SERINC3, SERP1, SERPINE2, SERPING1, SFXN3, SGSM3, SH3BGRL, SH3BGRL3, SH3GL1, SH3GL3,
SH3GLB1, SH3GLB2, SHARPIN, SHISA5, SIAE, SIN3B, SIRT2, SKIC2, SLC22A14, SLC25A10, SLC25A11, SLC25A29, SLC25A33, SLC25A39, SLC31A2, SLC39A7, SLC48A1, SLC50A1, SLC52A3, SLC7A4, SLIRP, SMAD6, SMAP1, SMDT1, SMIM1,
SMIM10L1, SMIM10L2A, SMIM14, SMIM19, SMIM22, SMIM8, SMPX, SNAPIN, SNRPD2, SNRPG, SNX17, SNX21, SNX8, SOD1, SORT1, SOX30, SPACA1, SPACA4, SPAG17, SPARCL1, SPATA1, SPATA16, SPATA4, SPCS1, SPCS2,
SPINK13, SPINK14, SPINK5, SPMIP10, SPNS2, SPOUT1, SPRYD3, SPTSSA, SQOR, SQSTM1, SRA1, SRR, SRXN1, SSNA1, SSX2IP, STAP2, STARD10, STARD5, STK39, STMP1, STUB1, STX17, STX2, STX5, SUGCT,
SUMO3, SUPT4H1, SURF4, SYN2, TADA2B, TAF10, TAF9B, TAGLN, TAPBP, TAPBPL, TASP1, TAX1BP1, TBC1D22A, TBCB, TBCEL, TCEAL1, TCTA, TECR, TEF, TEKT1, TEKT4, TEN1, TEX13A, TEX44, TEX46,
TEX53, TGFBI, TGM2, THAP7, TIMM10B, TIMM13, TIMM8B, TK2, TLCD1, TLCD4, TLE5, TM2D2, TMA7, TMBIM4, TMC5, TMCO2, TMDD1, TMED10, TMED3, TMED4, TMED6, TMEM106C, TMEM107, TMEM123, TMEM134,
TMEM141, TMEM147, TMEM160, TMEM164, TMEM167A, TMEM176A, TMEM176B, TMEM179B, TMEM205, TMEM218, TMEM219, TMEM223, TMEM234, TMEM238, TMEM238L, TMEM250, TMEM256, TMEM258, TMEM270, TMEM276, TMEM42, TMEM50A, TMEM60, TMEM64, TMEM80,
TMEM89, TMOD1, TMSB15A, TMSB4X, TNFAIP2, TNFRSF21, TOM1, TOX3, TP53I13, TPGS1, TPGS2, TPPP3, TPRG1L, TRABD, TRAM1, TRAPPC1, TRAPPC2L, TRAPPC4, TREX1, TRIM17, TRIM35, TRPT1, TSC22D3, TSG101, TSGA10,
TSPAN13, TSPAN3, TSPAN6, TSPO, TTC29, TTC39A, TTC39C, TTYH3, TUBA1A, TUBA1B, TUBB2A, TULP2, TUSC1, TUSC2, TUSC3, TWSG1, TXN2, TXNDC5, TYSND1, TZMP1, UBAC2, UBALD1, UBE2B, UBE2D3, UBE2F,
UBE2G2, UBE2K, UBE2M, UBE2R2, UBE2W, UBL5, UCP2, ULK2, UNC119B, UQCC3, UQCR10, UQCRH, UQCRQ, USE1, USP20, USP50, VAMP4, VAMP8, VARS1, VASH2, VCF1, VEZF1, VIM, VKORC1, VPS28,
VPS37C, VSIG1, WARS1, WBP1, WBP2, WFDC8, WIPI1, WLS, WSB2, XBP1, YIF1A, YIPF3, YOD1, YPEL3, ZCCHC24, ZDHHC4, ZFAND6, ZFYVE19, ZNF629, ZNF654, ZNF787, ZNHIT1, ZNHIT2, ZNRF1

Decreased expression (271):
OR13D1, CPNE6, TAF1D, TCL1A, KRT9, MIXL1, CCDC68, TMEM132D, DSC1, SNRPA, PIF1, PAH, BIRC6, BRINP1, OR2B11, TYRO3, GNB1L, NFASC, H3C1, NOS2, GRHL3, HMGB2, NLRP12, SLC30A10, E2F7,
SCN5A, MED12L, XYLB, MTUS1, RIMBP2, MDN1, SRCAP, TMEM72, TGM7, BMP10, NTNG1, ITIH1, CYP17A1, RGR, DPPA3, HS3ST5, EVA1A, SLC22A6, SLC4A3, PRDM12, CALCOCO2, VSX1, SEMA4F, WIF1, PDE6B,
HNF1A, DYSF, PPP2R2C, LMAN1L, PLA2G4B, OR51C1, C13orf42, L1TD1, FSBP, TNN, CADPS, ARHGAP22, CNTN3, TRIM75, SLC5A11, C5, SLC38A3, TMC2, H2AC4, FANCB, KLF8, BLACAT1, KHDC3L, TMPRSS4, PERM1,
SLC6A14, LMOD2, WNT3A, LIN28A, UGGT2, CHRNA6, HTR5A, SLC2A7, ASIC3, HTR3B, UCP1, FGF4, RBP3, OCM, KBTBD13, SYCN, SDC4, TRAM1L1, TGM4, GFAP, SLC6A19, C4orf54, DNAJC13, OR51E2, DST,
MAB21L2, RAD21, EPX, RAD54B, DUSP9, PLD5, GUCA1B, RAD54L2, DSG3, SRARP, MYCN, SLC5A4, ALB, SLC26A4, VGLL1, HMX2, GBX2, HRNR, CLRN3, KRT72, TRPV5, MYLK2, TMPRSS5, OTX2, HNF4A,
NEU4, OR6J1, KLF5, TRHR, RIMKLA, ZIC4, WNT16, DUSP26, KMT2C, ZNF454, TECTB, SHISA9, PRRC2C, EREG, UBR3, FREM3, MYBPHL, IGF2BP1, EZHIP, DHX9, MAB21L3, HSD17B6, POU5F1, RP1L1, CARMIL3,
TNRC18, NCOA3, OOEP, PCSK6, CLDN6, ENAM, TEAD4, ACTN1, KCNT1, MUCL3, OR51G2, EPB42, ASTN1, TET1, MUC2, HELLS, NYAP1, URAD, SLC5A12, GPR75, VSIG2, H3C13, OR2C1, PLXNA3, SALL4,
CA10, TET2, SLC5A7, LRBA, KCNK6, SNX2, CRIPTO, KCNRG, IGF2R, NRK, SCUBE1, DUOX2, LHCGR, CDX2, GABRA6, LMOD3, ZSCAN25, USP53, PRDM13, CASP14, FMNL2, NR1I2, ZP3, LRRC15, KRT26,
SPTAN1, HUWE1, TMEM74, DPPA5, G6PC1, GJD4, IQSEC3, VIPR2, NLRP6, MEGF11, SBK3, FAT1, MCM10, RASGEF1A, AQP3, SACK1B, SYNPR, NR5A2, GDF2, SLC17A3, GRIN2C, KCNJ11, PRR36, LRIT2, ADAMTS18,
DSPP, DAAM2, THBS4, SNAP91, DPPA4, SLC17A4, SLC5A1, OR6P1, SBK2, HKDC1, KIF4A, SIM2, SLC19A3, MPG, NHERF4, C10orf71, KRT13, CLCA2, DDX3X, NOPCHAP1, CLSTN3, CIROZ, GPRIN1, OPN4, SALL1,
PPP1R3G, OR10X1, ACER1, HTR2C, DSG4, PXDN, ADPRHL1, RANBP2, IL1RAPL1, SNAP25, ADGRA1, CDH15, PEG10, TIGIT, TNS3, KHSRP, COL9A2, H1-1, CPLX3, VWDE, LMNB1

Study: GSE183994
Link: https://rummageo.com/term-search?q=GSE183994
